BATF3
Homo sapiens, Harmonizome dataset CM4AI KOLF21J CRISPRi Gene Perturbation Atlas

basic leucine zipper transcription factor, ATF-like 3. This gene encodes a member of the basic leucine zipper protein family. The encoded protein functions as a transcriptional repressor when heterodimerizing with JUN. The protein may play a role in repression of interleukin-2 and matrix metalloproteinase-1 transcription.[provided by RefSeq, Feb 2009] (NCBI Entrez Gene Database, 55509)

Set type: gene perturbation
Association: gene-gene perturbation associations by differential expression of gene A following perturbation of gene B
Measurement: gene expression by RNA-seq

Increased expression (281):
IL4I1, TSGA13, CELA3A, RAX, PCDHB8, HGD, TMEM151A, DPEP2, OSGIN1, KRT27, TNFSF15, SH2D7, PERM1, TNFRSF6B, NANOS3, CYP2E1, CD274, SOX1, LILRA5, SELPLG, NR1H4, SLC6A1, CARD16, COLEC10, SERPINA11,
CELF3, IL22RA2, RSPH6A, UCP1, PAX3, PLCH2, FABP12, GMNC, S100A2, MISP, IL2RA, ATOH1, MRC1, ATP1A4, OVCH2, HMX1, MPP4, FAM181B, TTPA, CD68, UMODL1, SLC30A2, NEU4, TNFSF13, GIMAP1,
SPINT3, TCAF2, UBE2U, CYP4F12, SFTPB, RPL3L, FABP1, MOGAT3, TNFSF4, GJA5, SPMAP1, EPOP, ALPG, GBP3, AVPR1B, OPRM1, CD300LF, ADGRG7, RHCG, DNAAF1, FMO2, SLC2A5, SRPK3, RTL5, DUSP29,
TEX13C, SPMIP1, SPMIP7, SPATA31H1, ZC3H11C, SPEGNB, FAM240C, ZNF593OS, RAMACL, CTXND1, IHO1, MAJIN, DNAAF6, TTR, FCMR, SPATA22, S1PR5, OR2A12, LRIT3, C10orf67, PTPRC, PEX3, MTNR1B, NKX2-6, LIPF,
RGS9BP, P2RY6, GPR6, HAPLN2, IL6, TLR6, CSAG3, CNTN6, DYNAP, PCDHGC5, VCX3B, C9, SAA1, SPDYE17, KLRF1, SLC9A2, MIA, PGC, CFHR4, HIC1, DNAJC22, BTNL2, AQP7, AQP6, OR2V2,
CLRN2, SCML4, C2orf66, KLHL41, TBC1D10C, OLFML1, TMEM207, THTPA, C16orf78, CERKL, DNAJC28, TRIM29, OR13A1, TOPAZ1, ZMYND15, MAGEB17, PMP2, EBF2, IL17REL, LRRC46, OXGR1, PLET1, CDH19, ENTPD3, CSDC2,
NKX6-1, POU4F1, SERPINB7, MRGPRG, IL27, OTP, HLA-DMB, LMX1B, EVI2A, GJC2, CD27, INCA1, GPR62, PCDHGA3, TEX19, SPRR2G, P2RX6, EGR2, ASTL, HOPX, ITGB7, GFRAL, TP63, PRH2, CHST5,
KCNK15, SLC10A5, AOC1, ACADL, EFCC1, KRTAP12-1, FUT6, RNASEL, UBD, GLT6D1, COL22A1, PPP1R3C, DUOXA1, LRRC31, WAS, ZPLD1, NLRP11, CD3G, NTSR1, CHTF8, PNLDC1, DBX2, PRRX1, LOC102724877, POU3F2,
MMP10, ST8SIA4, DDX4, TMEM179, HTRA3, GOLGA8H, DAG1, IGFL4, ING1, IFI30, CNDP1, ING2, INTS14, TAF7, ZSCAN20, TBC1D7-LOC100130357, CDC26, EAF1, KLHL8, TSHZ3, COLEC12, UBL3, TIMM17B, DLG1, TSC22D2,
MICALL2, FRY, CNPY3, CDCA4, DUSP18, MET, NUP50, ERI2, TTLL9, STAB1, SLITRK3, KMO, RAP2B, APOBEC3D, CHST3, HIGD1A, STEEP1, GFPT1, DESI2, TMEM218, ARMCX3, PPP1R3F, CLK3, ZYG11A, H2BC12,
TOGARAM1, PLPBP, PBLD, SYT12, RPL8, ALOX5, NUF2, NCOA7, SETD9, SPIN1, AKT2, IVD, ZBTB9, CLDN10, CRCP, ZNF217, IGFBP5, PCDHA6, CIROZ, C1QTNF3, SPACDR, TSHR, ALPK2, THYN1, LTB4R,
HSPA12A, MLKL, KAT5, ABCB6, SCAF8, NAP1L5

Decreased expression (144):
MYH3 MAGED4 SMURF1 RASSF9 TLDC2 PLA2G15 LTB4R2 GRM6 IRX3 MEIOB GPR176 BGN CYP2J2 RGPD8 FADS2 ABHD1 MEIKIN DLX4 MYZAP HLA-DRA GAPDHS AKAP3 NTRK2 IL1R1 BTN3A1
TXLNB NPIPB7 GIP WNT9B TMEM176A LTF TBX15 HSH2D MAGIX SPACA9 TNS1-AS1 CXCR2 SEZ6L DUSP13B LRRIQ3 SIGLEC15 ATAD1 CITED1 NPIPB15 LIPT2-AS1 NLRC3 SORBS2 TEC KLRG1 GARS1
FKBP14 CALB2 FIZ1 INTU TMEM134 TTN DCAF5 SYCE3 NOL3 H2BC17 HMGXB4 MAN1C1 SLC5A5 ARHGAP30 ORC5 TXNDC5 AP2B1 FAM120AOS USP37 SERPINH1 PARN MICU3 CPT2 MAGEE1 SLC16A13
ADCY9 UGGT1 TIA1 ANKRD37 SLCO2A1 ADAM11 SLC11A1 ZBBX ZNF200 MPV17 CLDN7 OR52A1 MAGEL2 MINAR1 ABCC3 VPS4B PLEKHA5 FBXW10 VMA22 PLCB3 RIT2 MYO1H H2BC8 ZW10 ABHD3
TBCE PHACTR1 AGAP4 SNTB1 CPPED1 GOPC IGHMBP2 SIGMAR1 LRAT SPDYE2 EML5 MEMO1 RERE CLOCK SMARCD1 PATJ TMCC1 ZBTB5 BLTP1 UBXN8 TTLL12 TBP CEP41 DYNLT2 AP1S3
SEC24A A2ML1 TUBB4A LBP CTRL TMEM132B RADIL PACSIN1 UNC45A TTC23 CCDC175 SERPINB9 MBNL3 TMEM39A AVL9 HEMK2 CPEB4 ITPK1 CCND1
